Organism: Homo sapiens
Source: Enrichr library LINCS L1000 Chem Pert Consensus Sigs
Set type: genes differentially expressed after treatment with a drug or compound
Resource: https://maayanlab.cloud/sigcom-lincs/#/Download

Up-regulated or higher (245):
ACACA, ACAT2, ACLY, ACOX2, ACSL3, ACTN2, AGR2, AHNAK2, AK4, AKR1B10, ALDOC, AMIGO2, ANXA6, APOD, AREG, ARMCX1, ASAP2, ATP2A2, ATP9A, ATXN1, BAALC, BAG6, BASP1, BNIP3L, BSG,
BTBD2, C1QTNF3, CALCOCO1, CALML5, CAMK2B, CAPN2, CAPNS1, CAV1, CCNG1, CCNG2, CDC25B, CDK19, CEACAM5, CEACAM6, CLIC3, CNIH3, COMP, COQ8A, CRCT1, CRYBG1, CST1, CST3, CTSA, CXCL14, CYP51A1,
DBI, DCAF6, DHCR24, DHCR7, DPYSL2, DUSP3, DUSP4, DUSP6, EBP, ECM1, EIF4B, ELOVL5, ELOVL6, EMP2, ENPP1, EPYC, ERBB2, ERG28, FABP4, FADS1, FADS2, FASN, FBN2, FDFT1, FDPS,
FGFR4, FLOT1, FMR1, FOXO4, FSTL1, FXYD6, G6PD, GABBR1, GALNT7, GAS1, GNAS, GNG11, GOLGA8A, GOLPH3L, GPATCH8, GPD1L, GPSM2, GPX3, GPX4, GREM1, GRN, HMG20B, HMGA1, HMGCR, HMGCS1,
HOPX, HSD17B7, IDI1, IFITM1, IGF2BP3, IKZF1, IMPA2, INSIG1, INSIG2, IRS1, IRS2, ITGB5, ITPR3, JADE2, JUND, JUP, KANK1, KANK2, KCNN4, KLHL21, KLHL41, KRT1, KRT14, LDLR, LPIN1,
LRP4, LRP8, LSS, LYPD3, MACF1, MALL, MBOAT7, ME1, MGAT4B, MGLL, MN1, MPDZ, MREG, MSMO1, MVD, NOTCH2NLA, NPC1, NPIPA1, NPIPB3, NPY1R, NR3C1, NSDHL, NT5E, NUP210, OAS1,
OPN3, PANK3, PBX1, PCMTD2, PDGFRL, PENK, PERP, PILRB, PIP, PKM, PLAU, PLCB4, PLIN1, PMP22, PNMA2, PNPLA3, PROM1, PSD3, PTPRE, PXDN, QPCT, QPRT, RBP4, RDH11, RERE,
RORA, RPL39L, RTL8C, RUFY2, S100A14, S100A7, SAMD4A, SATB2, SC5D, SCD, SCEL, SCGB2A2, SCYL3, SFN, SFRP1, SFXN3, SLC1A1, SLC25A1, SLC29A2, SLC2A6, SLC35E2B, SLC38A1, SLCO4A1, SLURP1, SMAD3,
SMPX, SPARC, SPOCK1, SPRED2, SPRR1B, SPRR2B, SPRY2, SPRY4, SQLE, SQSTM1, SREBF1, SREBF2, SRGAP2, SRPX, ST3GAL5, STXBP1, TAPBP, TBC1D9B, TECR, TFPI, TFPI2, THBS4, TKT, TLE1, TM4SF1,
TM7SF2, TMEM158, TMEM97, TMX4, TNIP1, TNNT1, TPBG, TPM2, TRIO, TSPAN4, TUBA1A, VCAN, VCL, WDTC1, WWC3, YPEL5, ZBTB18, ZCCHC24, ZMYND8, ZNF217

Down-regulated or lower (247):
ADAM28, ADAT1, ADIRF, ADORA3, ADRB2, AGT, AIF1, AKR1C3, ALDH1A1, ALOX5, ALOX5AP, APOBEC3G, ARHGDIB, ASRGL1, ATF3, ATP5MG, BUD23, C1QA, C3, CA2, CASP1, CASP4, CCDC59, CCDC86, CCL2,
CCL4, CCL5, CCN1, CCN2, CCN3, CCT6A, CD14, CD1B, CD1E, CD3D, CD40, CD74, CEP70, CFI, CHMP4A, CKLF, CLEC2B, CLN5, CLNS1A, CLP1, CMC2, CMTM6, COA4, COL1A2, COL4A5,
COMMD10, COPS5, COXFA4, CP, CRK, CRYAB, CSTA, CTR9, CTSS, CX3CR1, CXCL10, CXCL8, CYBB, CYCS, CYP4B1, DDX10, DDX21, DLD, DNAAF1, DNAJC2, ECD, EDNRB, EGR2, EIF5A, EMX2,
EPHA3, ETF1, ETS1, EVI2A, F13A1, FAM107A, FEN1, FGL2, FOLR1, FOXC1, FRZB, FYB1, GADD45B, GASK1B, GATM, GBP1, GLIPR1, GMFG, GOLT1B, GSTA1, GTF2B, GTPBP8, HBB, HBD, HEY1,
HLA-DQB1, HLA-DRA, HOXC6, HOXD1, HSPA4L, HSPA8, HYOU1, ID1, ID3, IFT25, IFT46, IFT57, IMPA1, ITGA6, ITGAE, ITGB2, JAG1, JCHAIN, KCTD12, KCTD14, LAMP3, LAMTOR3, LAPTM5, LCK, LEF1,
LPAR6, LSM1, LST1, LTF, LY96, LYZ, MAGEB2, MAK16, MARCKS, MCL1, ME2, MED17, MPC1, MRPL15, MRPL3, MRPL35, MRPL42, MRPS7, MRTO4, MSLN, MTPAP, MYRF, NAT1, NCAM1, NCK1,
NDUFAB1, NDUFAF4, NDUFB5, NECAP1, NECTIN3, NEDD9, NFATC3, NKX3-1, NOP2, NPL, NPM3, NR4A2, ODC1, ORC5, ORM1, OSTF1, PAK1, PARL, PDSS1, PECR, PFDN2, PIGR, PLAAT4, PLEKHB1, PNO1,
POLR1E, POLR2G, POLR3B, POP5, POSTN, PPID, PPIF, PRPF4, PTGER4, PTPRN2, PTRH2, PTS, PUS3, RAB32, RBBP8, RBP1, RCBTB2, RELB, RFC2, RGCC, RGS10, RLN1, RNF138, RPP38, RRP15,
RRS1, RSL1D1, SAMSN1, SCGB2A1, SDHD, SELENOP, SELENOT, SERINC5, SERPINA1, SGK1, SLC4A4, SLPI, SMURF2, SNAI2, SOSTDC1, SPA17, SPINK1, SRGN, SRPRB, SSBP2, STEAP1, STIMATE, STK17A, STYXL1, TACSTD2,
TAGLN, TCEAL9, TGFBR2, THAP12, THYN1, TIMM8B, TIPARP, TLR1, TLR4, TMEM126B, TMEM176B, TMEM47, TMX2, TRAPPC4, TRIAP1, TYROBP, VAMP8, WFDC2, WTAP, YME1L1, ZNF239, ZPR1

Set: SB-216641
